# PIWIL4

Organism: Homo sapiens
Source: Harmonizome dataset CM4AI KOLF21J CRISPRi Gene Perturbation Atlas
Set type: gene perturbation
Association: gene-gene perturbation associations by differential expression of gene A following perturbation of gene B
Measurement: gene expression by RNA-seq

piwi-like RNA-mediated gene silencing 4. PIWIL4 belongs to the Argonaute family of proteins, which function in development and maintenance of germline stem cells (Sasaki et al., 2003 [PubMed 12906857]).[supplied by OMIM, Mar 2008] (NCBI Entrez Gene Database, 143689)

Increased expression (223):
PYDC1, PLIN4, SLC16A11, ZFP57, OR2B6, HYAL4, RASA4B, SGPP2, PDZD9, HBA1, OR52A5, WDR87, SLC6A4, CCDC17, PRB4, OR2A25, OVGP1, KLHL32, NDRG1, SBK3, ZACN, CSRP3, OR2J3, FETUB, CD300A,
KCNE1, TMEM82, S100A2, LRRC63, MUC20, CYP26A1, CORO6, ITGB1BP2, SP6, LCN12, PCDH8, CA9, GFAP, CEP295NL, SIGLEC9, SLC30A4, MFAP5, GPR21, GCKR, POSTN, TRPV5, HMX3, H3C13, CXCL13, SLC2A2,
SLC2A9, C1QTNF9B, TMPRSS7, RPS3, OR1R1, FCMR, DYNLRB2, HBG2, YIPF7, SLC7A13, GREP1, C20orf204, H3-7, FYB2, TMEM225B, DNAAF6, TMEM270, BNIP5, NECTIN4, PARVG, PRDM7, LRRN4CL, APOBEC1, DNASE2B, OR11A1,
CXCL16, CXCL17, OR2AT4, CATSPERD, CD79A, BBS5, TBX3, CCR9, MS4A13, HNF1A, LTA, GPR83, SHC4, PLEK2, ARHGAP15, VCX3A, PGLYRP1, NR0B2, AMBP, CH25H, FAM209A, HPX, CHRM1, NPAS4, CYP2C19,
TBXA2R, RERGL, OR14A16, PCDHGA5, COQ5, APOL1, AFG3L2, PRR23A, VWA3A, GRIN3B, MAMLD1, LST1, ERICH6, RSAD2, ABCG8, GPR12, DQX1, PLA2G4E, CXCR2, ANKRD62, SHOX, QNG1, CARD6, LRRIQ3, HAVCR1,
ABCA10, HUS1B, FBXO40, KCNH3, FLRT3, ADAP1, RIN1, MEIS1, TPH1, DHRS9, PRSS21, GAS2L2, LAMB4, OPALIN, GOLGA8N, CFB, GNG8, PRDM1, NMUR2, CHTF8, WFDC11, TEX12, CIB4, LY6G5C, KLK7,
SIRPG, ADAM20, SAMD7, GDPD3, FAM110D, SLC38A3, IRX1, UBXN10, AGAP2, ASCL2, GALNT5, GPR17, PSMD8, CDO1, TM7SF3, PCDHB2, WDR35, TRAF2, EPHX3, NPW, WWTR1, EIF1AD, SLC16A1, MSL3, ARPC5,
TRAPPC5, ARL17A, RPS14, COX5B, OPA1, SLC38A6, IGF1, SMG5, APBB1IP, CIRSR, MIPEP, GRWD1, BCR, COX14, NF2, USP42, BNIP3, DKK2, GLUD1, CBY3, HJV, GSG1, PROB1, OR2AG2, KCNJ3,
PEA15, UBA52, COPRS, KCNH7, CAP1, C5orf58, NMU, HEATR4, OAZ2, GABRE, PGGHG, FADS1, ARLN, POLA2, STX3, MBTPS2, SGCB, PSMB2, SNCAIP, NTHL1, SNRPD1, MYH14, MIA3

Decreased expression (127):
CLEC4C TBC1D10A CACNG6 PADI3 MITF MAP3K6 FBP1 ZMYND19 DTX3L ZNF805 SYCP2 FRMD6 ADAM29 COL7A1 FER1L6 ZNF98 MAPK8IP2 SYTL5 IGFBP3 MST1R LONRF2 ZNF792 SERF1A REN TMEM100
CCDC62 SFTPB SULT6B1 SERPINE1 CD200R1L GPR55 PSTPIP1 SACK1A ABCC9 SLC24A5 OR1F1 CAGE1 CNTN5 FBXL22 LRRC19 DAPL1 IRGM MYH7B CLUL1 NAT2 YPEL4 GNGT2 SYT5 SAXO4 PCDHGB2
AGT C1QL3 SLC47A2 FNDC5 LCAT TNFRSF19 PTP4A1 AQP3 RUNDC3B KANK4 BSDC1 TBC1D19 SPARCL1 PES1 ETS2 TEKT3 TRAPPC13 KIFAP3 LRRC27 PPP1R3E CFAP70 MAGEL2 FKBPL RASSF9 SHISA5
PRIMA1 UNC13B GDE1 TEN1 IFT25 TBC1D17 BECN1 ZBTB4 GPBP1L1 GPX4 YBX2 ABHD6 GPHN CHD4 THSD7B KCNJ11 RETREG3 LRRC75B SCN11A MINAR1 CCDC194 SLC30A10 NTNG2 RFLNB SHKBP1
PRPF18 ORAI2 BAG2 KTI12 SLC35E4 DDX55 METTL27 CCDC97 FAM133B TSBP1 H2BC21 BIRC2 MMP25 RAD50 DISP3 CPQ ELP4 GPAT3 RASGRP4 PPP1R36 CCDC33 RBM46 UNC5D CTDSPL2 RCC1
MOGS MTA3
